CPC012 MCF7 6H-12k-613s-10.0
Homo sapiens, Enrichr library LINCS L1000 Chem Pert

Set type: genes differentially expressed after treatment with a drug or compound
Resource: https://clue.io/

Up-regulated or higher (15):
ADAMTS7, APOA1, ARID5B, ADH5, FBXL12, ALPG, AURKA, CARMIL1, GM2A, FAM149B1, BLVRB, TRIM13, ADRA2A, CTBP2, SMNDC1

Down-regulated or lower (4):
TUBB6, DSG2, NOTCH1, HSPH1
